Gene list: GSE233679 14 V 10 NICOTINAMIDE HUMAN
Species: Homo sapiens
Database: Enrichr library RummaGEO DrugPerturbations 2025
Study: GSE233679
Set type: genes differentially expressed after treatment with a drug or compound
Resource: https://rummageo.com/

Up-regulated or higher (6):
CDH19, GRM3, KRT86, OR3A3, SLC45A2, USP26

Down-regulated or lower (9):
- PRICKLE3 (prickle planar cell polarity protein 3)
- LYZ (lysozyme)
- P2RY4 (pyrimidinergic receptor P2Y4)
- ERFL (ETS repressor factor like)
- OR2T11 (olfactory receptor family 2 subfamily T member 11)
- ANKFN1 (ankyrin repeat and fibronectin type III domain containing 1)
- OGFOD2 (2-oxoglutarate and iron dependent oxygenase domain containing 2)
- TTC24 (tetratricopeptide repeat domain 24)
- KCNK5 (potassium two pore domain channel subfamily K member 5)
